CDCP1
Homo sapiens, Harmonizome dataset LINCS L1000 CMAP CRISPR Knockout Consensus Signatures

CUB domain containing protein 1. This gene encodes a transmembrane protein which contains three extracellular CUB domains and acts as a substrate for Src family kinases. The protein plays a role in the tyrosine phosphorylation-dependent regulation of cellular events that are involved in tumor invasion and metastasis. Alternative splicing results in multiple transcript variants of this gene. [provided by RefSeq, May 2013] (NCBI Entrez Gene Database, 64866)

Link: https://ncbi.nlm.nih.gov/gene/64866
Set type: gene perturbation
Association: gene-gene associations by differential expression of gene A following perturbation of gene B
Measurement: gene expression by L1000 assay

Increased expression (250):
FIS1 RPS4Y1 AGR2 PRDX2 TGFBI MYO5C TSPAN13 CST3 EEF1A2 KDM5D CCL19 GPX3 DES TFF1 MET KANK2 COL4A3 EIF1AY TMSB15A TACC3 TGM2 HOXC6 SEPTIN10 FHL1 APOLD1
SOX11 GOLGA8A AKT1 RGS5 GNA11 GSTT1 RBPMS INPP5A PTGS2 SLC6A8 TNS1 MYH11 LGR4 NPTX2 MMP2 GRIA2 PNN LUC7L3 ACADVL FCER2 ACKR1 CD99 KIF14 TBC1D9 ENPP2
HSPB8 TNC ANKRD10 ABCB6 VWF MCM7 INSR SLIT2 OLFM4 HYOU1 PBX1 ACTC1 LPCAT1 CTSZ HHEX EIF4G1 SSBP2 ZBED1 FGF13 OLFM1 MMP3 RUFY3 MAGED1 LAMA5 ABCC3
FBXO5 FABP6 BTBD3 MAT2A TCF4 MGLL DAZAP1 CCDC92 SEMA6A COL15A1 EPS8 PAFAH1B1 CDC34 FOXM1 REEP1 ARID1A PLCB4 CD40 PAN2 HNRNPA1 SPC25 ITPR3 LTBP4 TARDBP NEK2
HNRNPR FGFR1 PSCA UBE2S DPT PTPN13 SKIC2 TRRAP GTSE1 ZBTB18 KCNK3 SRC MGP SMARCA4 STC1 HMGB1 RERE NUMA1 NIT1 RAB38 PLXNB2 CDC42BPB ALDH3A1 KLHDC2 CBX6
TMEM204 ABCC5 LTBP2 ARNT2 FASN PLAAT1 MICALL2 SMTN TBC1D16 PBK TOP2A LIMCH1 CHRDL1 ELP1 MPRIP SMARCC2 DGKD MTA1 ATP5F1D PLA1A CDK5RAP3 CDS1 CUX1 SEMA3C RAD51AP1
CDK19 NOVA1 MAPKAPK2 AKAP7 INTS1 NTS BCLAF1 TBL1X CARM1 EFHD2 KIF23 MAEA SLC24A3 ID1 TNNI2 SNRNP70 NELL2 FAM50A CHN1 NACC2 FAM13A GRB14 CLU AP2M1 NELFA
SETBP1 STUB1 KIF20A OIP5 VCP IFT81 MAP7 SLTM FGFR3 DLGAP5 NLGN4X SKP2 CPB1 PMF1 HSPB7 ITGA7 COL14A1 RETREG1 TRIM28 HNRNPDL SPRED2 MEOX1 RASA4 PNISR HMG20B
METRN FBXO21 NKTR CFH MAOA SNRPA LEF1 CXCL9 CACNA2D2 RTN1 CCDC86 ASPM PPA2 ASPH GABRE TFF3 PRKCSH CSK NUSAP1 PGC ACTN4 EIF3B TIMELESS LGR5 ESPL1
KIAA0232 RYR1 THAP9-AS1 HEBP2 TOP2B CIRBP SLC29A1 ADGRF5 KIF18B ZDHHC11 RUFY2 HLA-DPA1 SLC37A4 SUN1 HNRNPA3 GAREM1 DNMT1 RPL10 CD320 PDK4 SLCO4A1 RBM3 TMEM243 PCMTD2 SFRP1

Decreased expression (248):
HS2ST1, RGS4, TIMM22, S100A8, COG7, PITX3, S100A7, BAMBI, BCL2A1, KRT5, S100A9, TUBB2A, KRT23, KLK10, FABP5, IFI27, ANXA1, KRT14, H2AC6, H2BC5, SAT1, ADM, HTRA1, SLPI, SERPINB2,
TNFSF10, THBS1, IFIT3, DSP, AOC1, ATF3, BPHL, CTSD, BBOX1, CRABP1, PI3, GALNT1, CXCL8, WASHC4, KLK6, TRIM29, OPTN, SH3GLB1, ISG20, GABRP, TREM1, IFI6, HSD11B2, DEFB1, IL1RN,
MARCKS, TOX, CTBS, DDX11, FMO1, TNFSF4, XIC, ALOX5AP, MFAP3L, RSAD2, RELB, PRKCQ, TACSTD2, IFIT2, PADI2, LCN2, EVI2A, LRRC17, RALB, KRT6A, HSPA2, IFITM1, RIPK2, CRELD2, KRT15,
FOS, CD59, SSR3, KLK7, RCAN1, MAFF, MYO1C, LITAF, ENC1, SNAI2, COL11A1, REEP5, H1-2, FGF1, SLC39A8, CLDN10, BMP4, HAL, MT1HL1, SLC17A5, CSTA, OASL, UQCRH, ACLY, ARL4C,
AK4, DDIT3, CHI3L2, IRF1, DIRAS3, SKAP2, DAXX, NAV3, AQP3, NPIPB3, DLK1, GUCY2C, PTGER4, WDR7, LCP1, FMO4, RCBTB2, SLC15A2, MT1H, IFIH1, ATP8B4, CMAHP, LCP2, MAL, SLC2A3,
NAB1, THBS2, RTP4, LTF, GPM6B, GATC, PTPN7, EIF2S3, PNMA2, ATP5F1C, NPHS2, DOK5, MT1G, IFIT1, LYRM4, CEMIP, PECR, PTPRO, ERAP2, FOXC1, IL2RG, MT1F, WIF1, PTK2B, CLEC2B,
ATP6V1H, SCGB2A1, CD69, KRT17, GJA1, RRAGD, GLIPR1, ABCA8, DCUN1D4, CLDN8, TSPAN31, F3, KLK8, MME, LY96, FAR2, RIGI, UBE2L6, RAB8B, VSNL1, MMP9, PLIN2, SERPINH1, ATP6V1D, RNASET2,
IL1RAP, FXYD3, SP100, IL10RB, RANBP9, CEACAM1, NEU1, SERPINB1, OAS2, KRT6B, PRSS21, OLR1, C1orf54, ADD3, RPP40, CRABP2, F2RL1, MINDY3, RAP1B, NCF2, PDZK1IP1, SCN3A, MAP1LC3B, DCTN5, ICAM2,
CSRP3, MRS2, GNG5, EFHD1, LRRC8D, ACOX1, C3AR1, MMP8, SRGN, ACTA2, ITGAM, KIFAP3, COL5A2, MEN1, HSPD1, PLPBP, MCTP1, DNAJC7, DNAJA3, CAPG, AZIN1, DNAJB9, HPGDS, DHRS9, EAF2,
LZTS3, SFRP4, CCL5, FCGBP, KLK11, PLAUR, CEBPD, NEBL, PELI1, GNAI1, TMEM140, PPT1, CA12, DPYD, PEG3, RAB29, SUGCT, COMMD9, NCALD, CLTB, TMEM176A, TIPARP, HFE
